Organism: Homo sapiens
Source: Harmonizome dataset LINCS L1000 CMAP Signatures of Differentially Expressed Genes for Small Molecules
Set type: small molecule perturbation
Association: gene-small molecule associations by differential expression of gene following small molecule perturbation
Measurement: gene expression by L1000 assay

Increased expression (55):
1060P11.3 ABHD17A ALDH1A3 ALDH2 ANXA1 APOE CAPN2 CCL20 CD14 CD9 COL1A2 COL6A1 COL6A2 CRP CSTA CTSB CXCL8 DCN DPYD EIF5A EMP1 GADD45B GPX1 HLA-DQA1 ID4
IDH2 IER3 IFITM1 IFITM3 KMO LPAR6 LYZ MAOA MDFIC MT1M MYC OLFM4 PAPSS1 PRKACB RCBTB2 S100A7 S100A8 S100A9 SAT1 SPARC STEAP1 SUCLG2 TFPI2 TMEM259 TMEM45A
TMEM47 UCHL1 VCAN VIM VTCN1

Decreased expression (76):
- ADO (2-aminoethanethiol dioxygenase)
- DBF4 (DBF4-CDC7 kinase regulatory subunit)
- FOXJ3 (forkhead box J3)
- TIPARP (TCDD inducible poly(ADP-ribose) polymerase)
- PLPP3 (phospholipid phosphatase 3)
- BRPF1 (bromodomain and PHD finger containing 1)
- NXT1 (nuclear transport factor 2 like export factor 1)
- CCNF (cyclin F)
- PLAGL2 (PLAG1 like zinc finger 2)
- MGLL (monoglyceride lipase)
- SLC5A3 (solute carrier family 5 member 3)
- CHD1 (chromodomain helicase DNA binding protein 1)
- PTGER4 (prostaglandin E receptor 4)
- MTF2 (metal response element binding transcription factor 2)
- SERTAD2 (SERTA domain containing 2)
- BLCAP (BLCAP apoptosis inducing factor)
- TAF1D (TATA-box binding protein associated factor, RNA polymerase I subunit D)
- TIMM9 (translocase of inner mitochondrial membrane 9)
- EEIG1 (estrogen-induced osteoclastogenesis regulator 1)
- CHIC2 (cysteine rich hydrophobic domain 2)
- GALNT6 (polypeptide N-acetylgalactosaminyltransferase 6)
- NRIP1 (nuclear receptor interacting protein 1)
- ABCF3 (ATP binding cassette subfamily F member 3)
- CDCA4 (cell division cycle associated 4)
- UBXN7 (UBX domain protein 7)
- CCNA2 (cyclin A2)
- SCAF8 (SR-related CTD associated factor 8)
- ISG20L2 (interferon stimulated exonuclease gene 20 like 2)
- PPIF (peptidylprolyl isomerase F)
- TSKU (tsukushi, small leucine rich proteoglycan)
- JMJD6 (jumonji domain containing 6, arginine demethylase and lysine hydroxylase)
- TSC22D2 (TSC22 domain family member 2)
- BAG3 (BAG cochaperone 3)
- TNPO1 (transportin 1)
- RAD9A (RAD9 checkpoint clamp component A)
- CA12 (carbonic anhydrase 12)
- JADE2 (jade family PHD finger 2)
- NUP62 (nucleoporin 62)
- TXLNA (taxilin alpha)
- PATZ1 (POZ/BTB and AT hook containing zinc finger 1)
- AKR1C3 (aldo-keto reductase family 1 member C3)
- NET1 (neuroepithelial cell transforming 1)
- AURKA (aurora kinase A)
- ADGRG2 (adhesion G protein-coupled receptor G2)
- ZBTB35 (zinc finger and BTB domain containing 35)
- DKK1 (dickkopf Wnt signaling pathway inhibitor 1)
- NCOA3 (nuclear receptor coactivator 3)
- BAMBI (BMP and activin membrane bound inhibitor)
- XBP1 (X-box binding protein 1)
- CDK7 (cyclin dependent kinase 7)
- TFAP2C (transcription factor AP-2 gamma)
- CHPT1 (choline phosphotransferase 1)
- TBP (TATA-box binding protein)
- DLK1 (delta like non-canonical Notch ligand 1)
- CDKN1B (cyclin dependent kinase inhibitor 1B)
- CEBPA (CCAAT enhancer binding protein alpha)
- WEE1 (WEE1 G2 checkpoint kinase)
- ZCCHC2 (zinc finger CCHC-type containing 2)
- IGFBP4 (insulin like growth factor binding protein 4)
- SUV39H1 (SUV39H1 histone lysine methyltransferase)
- DICER1 (dicer 1, ribonuclease III)
- ZMYM2 (zinc finger MYM-type containing 2)
- CDC25A (cell division cycle 25A)
- SLC7A1 (solute carrier family 7 member 1)
- CHSY1 (chondroitin sulfate synthase 1)
- RPS11 (ribosomal protein S11)
- PEG10 (paternally expressed 10)
- SETD5 (SET domain containing 5)
- NOTCH2NLA (notch 2 N-terminal like A)
- ZBED5 (zinc finger BED-type containing 5)
- SLC38A1 (solute carrier family 38 member 1)
- RCHY1 (ring finger and CHY zinc finger domain containing 1)
- RHOBTB3 (Rho related BTB domain containing 3)
- IGF1R (insulin like growth factor 1 receptor)
- CREBBP (CREB binding lysine acetyltransferase)
- PFKP (phosphofructokinase, platelet)

Set: BRD-K77681376_2-morpholino-N-((4-nitro-1H-benzo[d]imidazol-2-yl)methyl)-9-(thiophen-3-yl)-9H-purin-6-amine_MCF7_6.0_h_10.0_um
